K562 ENTINOSTAT 10UM 24H
Homo sapiens, Enrichr library Sciplex Drug Perturbation Signatures 2025

Set type: genes differentially expressed after treatment with a drug or compound
Resource: https://jaspar.elixir.no/

Up-regulated or higher (499):
CTSB, SLC23A1, EPHB2, CYTH1, USP49, MPZL1, JARID2, MORF4L1, SH3PXD2B, SLC25A12, CYRIA, TMEM65, PPP2R2A, FBXL18, FRMD5, RNF138, HERC1, CSPP1, YWHAQ, DOCK6, TMOD2, HIVEP3, GOLM2, GFPT2, LCMT1,
DOCK9, EEPD1, SCN9A, TACC1, STARD9, UBR5, DENND4A, ZC3HAV1, RFX2, EPB41L5, QTMAN, IPO9, KRT19, KLHL32, EIF4G3, STIM2, TPST1, SLC13A3, EXT1, CACNA1A, CLIP2, SLC37A3, ARHGEF3, ZSWIM6, PCMT1,
PTPRJ, CPEB4, TP63, MRTFA, MAML3, TMEM132B, PRDX1, LAMP2, ATF7IP2, NOSIP, RARS1, RAP1GDS1, FGFR1OP2, ATP2B1, TOM1L2, CLU, PLIN5, ZFAND3, TTBK2, NRDC, KANK1, BBS9, TMEM184B, DNAJC1, CMIP,
UBTD2, STK17A, RUNX1, TSPAN5, TRPC1, CRADD, EVI5, PCBP3, FBXO9, MKNK2, HSPG2, FGGY, ALOX5, NMT2, TNRC6B, ST6GALNAC3, FLNB, SNX29, PPM1E, OTUD7A, JPT1, SIPA1L3, CBR4, DNM3, RNF168,
FRS2, GNG7, H2BC15, LRG1, PKM, CLTA, TMEM120B, EPPK1, TANC1, LGR4, ARHGAP28, ARL15, PPP1R16B, SPAG9, BAIAP2, TPCN1, FRYL, COL26A1, NEDD4L, RHPN2, ACER3, CREB5, ERO1B, ITPR2, SSH2,
STRN, LMBR1, ERC1, APBB2, CDK19, SWI5, KIF3A, KIAA1958, BMP2K, GMPR, FN1, SGPP1, GLS2, CLSTN1, ORC4, ENPP1, BTBD9, MICAL3, OGDH, TUT4, PCNX2, ACVR1, BICD1, SNX25, C3,
TTC3, SSBP3, ANKRD28, LGMN, ERC2, EHD1, INPP5F, RSU1, FMN1, OAT, SQSTM1, TOP6BL, ARMC9, EXOC6B, CCNYL1, KMT2C, ARIH1, NRXN3, SIPA1L1, PLCG2, CERS4, EML6, LRBA, RBM47, GSK3B,
BCAR3, H4C8, EGLN3, RERE, SH3KBP1, PSME4, PRR16, EFHC1, MFGE8, STXBP4, TLN2, RRAS2, RABGAP1L, SLC35D4, UBE2H, KCNC3, MAN1A1, SORBS1, TMEM135, TGFBR3, AAMDC, CYTH3, TEAD1, NLK, NCALD,
FBXL2, KHDRBS1, MAPK8, ITPR1, MPP2, CYFIP2, SERTAD2, MFSD12, PDLIM7, PDLIM5, PCNX1, HPRT1, POU2F1, RPS6KA2, CRISPLD2, PPFIA1, COTL1, SERINC5, LNX1, CAMK1D, ITSN1, CCS, STK17B, TUSC3, ADARB1,
RHOBTB1, CDKN1C, TENM1, ULK4, AKAP13, PADI4, ERRFI1, STX12, RAP1A, AUTS2, MEIS1, MAPKAPK2, FAM117A, RAB3B, HECTD4, PHTF2, APLP2, SYNE2, PLD3, SASH1, YPEL1, TRIM2, ARID3B, IL6ST, AMN1,
MYH9, ZBTB46, UBE2E2, GPHN, LPCAT3, CASK, PI4KA, CAPZB, SUCO, TNFSF9, NUMB, IL23R, DTNBP1, POLN, ARHGAP26, ARL8B, NPR2, RASAL2, RAB11FIP1, VGLL4, CLIC4, SRGAP2, ELF2, COL1A1, GPR155,
ATP2B4, PNPLA8, RNFT2, USP48, PPCDC, GLCE, ACACB, ARHGEF11, CDYL, ACBD3, DNM2, WDR47, TCF7L2, KCNN3, AHCYL2, FOXO1, ABHD5, GCH1, PHC2, PPP1R21, RABGAP1, HEATR5A, KLHL29, DNAH3, ZFAND6,
ELAPOR2, CSRP2, PRKN, EZR, CCSER2, SFMBT2, AKIRIN1, FAM174B, SERPINB9, TEX15, SMAD5, SCAMP5, NES, FGD4, CLEC16A, DLG1, CORO1C, ZCCHC14, PTPRS, SMIM14, TBC1D16, TNIK, FAM135A, SEPTIN6, RAB10,
CYP3A5, WDFY2, CAMTA1, ARHGAP9, TTLL7, CAMSAP2, SND1, MAN1A2, RTN3, ZNF124, TAOK3, SLC20A1, SLC2A3, MAPK1, BSG, VDAC2, NABP1, GMDS, PPP3CB, SKAP2, GPCPD1, FYN, ZNF280B, DIPK1A, TANC2,
AKT3, ABTB2, SESN3, PLEKHH2, TIMP3, ZNF280A, RAPGEF2, ELL2, SMIM29, LUZP1, MORC2, GCLC, AP1S2, H2BC8, ZBTB20, SESN1, IL12RB2, SOAT1, LIMA1, EXTL3, BTRC, OSBPL6, NDRG1, WWOX, DAAM1,
ASAP1, ACYP2, AREG, DMD, SPTAN1, SMAD6, SRRM3, TUBA1A, ASCC3, NOS1AP, BACH2, NPL, TNFRSF10B, NEK7, PACSIN2, OSBPL8, RALGAPA2, CLTCL1, BTG1, ZNF280C, GOLIM4, KIF13B, CALN1, MYLIP, SLC16A10,
INTS6, NLRP1, FKBP5, SBF2, POGZ, RRBP1, FIG4, TEX14, CALU, HYCC1, TXK, CCDC88A, CFAP299, SERPINE1, XPR1, TMEM117, SLC35F3, ZFYVE16, OSBPL9, UGGT2, TUBA1C, DOP1B, MYO1F, ZNF367, PIP4K2A,
ACSL3, TYW1B, DPM1, COL6A3, NBEAL1, KDM6A, CFH, MKNK1, KCNAB1, FSCN1, AFF4, ADCY9, KCNQ1, SRPK2, ZCCHC7, ZKSCAN1, AGTPBP1, SFTPA2, PHF12, PRKD2, DOCK4, HSP90B1, PTGES2, CPM, SPIRE1,
KDM5B, SSBP2, B4GALT5, KIF26B, DCAF6, CA8, PPP3CA, LIFR, TEC, RSRP1, AAK1, UBE2B, MAGI3, HM13, DNAH8, ZFP36L1, SETD5, STK24, ENSA, VCL, ATXN1, LPCAT2, LMTK2, DDHD1, GOLGB1,
KAZN, HIP1, PPP1R13B, PGM2L1, RYBP, GPC5, ABHD3, STAT3, TMEM164, TOR1AIP2, DDX60L, AZIN2, GNB5, UBR3, SSH1, ECE1, AFMID, SAMD5, TAF12, ARID5B, PROC, USP9X, EML4, KIF1B

Down-regulated or lower (499):
ITGA5, GBE1, UBE3A, ASH1L, NUP210, PA2G4, SACK1A, MEIS2, MCAM, CDC25C, HSP90AA1, EYA3, GON4L, SEMA3C, KMT2A, MSI2, ACTN4, QSER1, UBR4, TJP1, SMYD3, ADAMTS14, CENPP, CAPZA1, LRRC41,
LARP1, NFIA, TRAP1, R3HDM1, CLTC, PDS5A, GOLGA2, POLA1, MCPH1, GNAQ, NLN, LMNB1, CENPF, TMOD1, UBTF, ITFG1, USP34, ZMYND8, VPS13B, TMEM116, CHD8, KMT2E, CEP152, NR2F2, BCR,
PPP1R9B, KIAA0232, VTI1A, GART, ARHGAP21, SKA2, TAGLN2, TBC1D22A, HNRNPR, NPEPPS, PNPT1, RPL29, DSTYK, TCF25, TNRC18, DARS1, DYNC2I1, JAK2, CHD4, ANK1, ABCC4, NBAS, MOB3B, RHOH, ANO6,
SCAI, MTCL2, MKI67, SOX6, RSL1D1, SLC7A11, RHOBTB3, FAF1, USP32, NPLOC4, STAU1, MUSK, GOLGA4, EIF2B3, TFPI, MTHFD1L, YY1, ESYT1, AGO2, FARS2, PAICS, ANP32B, SRSF4, ABCF2, DNAAF9,
ALDH1A2, GAPDH, CAB39, CHD9, KANSL1, RAI14, DNAJC11, IGF2BP1, PDSS2, WDR33, TBL1XR1, DNAJC7, TPX2, PIEZO1, PEX14, UNK, GPBP1L1, NGLY1, MIB1, FHIT, MTDH, ARHGAP24, FDPS, RIPOR3, TPST2,
ENO1, HNRNPU, KIF2A, CDC42BPA, NFATC3, KIF15, ANTXR2, AFG2A, ARHGAP6, XKR3, KLHDC10, TLK1, LRCH3, ARID2, NAA15, CR1L, SLC7A6, ST3GAL2, DNAJC5, KIF13A, STAT5A, ATXN2, SUGP2, RNASE3, KNTC1,
SLA2, NOP58, MEF2C, ZDHHC14, PTGES3, PPP4R1, NCOA2, KRIT1, FAM13A, UBAC1, NVL, SPTBN1, UBE2L3, EPB41, TAC4, CMSS1, TOP2B, HNRNPUL1, LRRC8B, TFDP2, NIBAN1, MDN1, RPL19, MLXIP, DTL,
NUP160, TBCK, CDC27, KPNB1, ZEB2, COMT, DCHS2, TTC7B, CTBP2, SUMF1, FAM168B, FNDC3A, SRRM2, FNDC3B, EPS15, MRPS25, ATP11C, PDE3B, MCM4, WASF2, RBM33, USP24, ANK3, TNPO2, EIF4G1,
CTCF, AP2B1, RPL14, SLC25A21, RORA, GNGT1, SINHCAF, DSCAM, KDM3B, DNPEP, SATB2, PKN2, HIPK2, BCL2L1, LRPPRC, IGF2BP3, LRP12, PTH2R, CCDC91, PTBP2, MAML2, ATAD2, ARID1B, LONP1, NUCKS1,
CCSER1, ANKRD17, ADCY7, RNF217, ARHGAP11B, DCAKD, NCOR1, CPED1, ST6GAL1, BAZ1A, PACS1, NUSAP1, TET1, SCAF11, ZRANB3, YES1, CSE1L, SET, LRIF1, MACROD1, GAB2, RHAG, QKI, CASS4, KCMF1,
ERBIN, HSPA5, ATRX, ATP5F1B, NSD2, HECTD1, LARS1, HNRNPA3, NUP153, LSG1, USP47, SUSD1, HSPA4, CDK6, FBXL13, RPN1, CDK13, MAP3K5, TIMP1, PHYKPL, PRRC2C, DCAF10, GALNT5, CRPPA, MAP1B,
PSMD14, HMBOX1, PCDH9, CELF2, BAZ1B, STAG2, KRT18, SMARCC1, PRKDC, MAP4K4, YARS1, AKAP9, UQCRH, PDXK, XRCC2, PPIB, DHDDS, IGF2BP2, GSR, BRAF, PMEPA1, NF1, ZFPM2, GTF2I, ZC3H7B,
NAA25, NUP155, AGAP1, LIMS1, DIAPH1, PHKB, SNX9, UBE2E1, EIF4B, LIN28B, XPO1, ENOSF1, SCFD2, CEP85L, FOXP1, ESYT2, HELZ, CNKSR3, TRIM24, HSP90AB1, PRKCB, SLC25A37, ELOF1, FERMT3, SMAD3,
RHD, BIRC6, DHX9, DENND1A, DDX56, SBNO1, TNPO3, DIP2B, RPL7L1, CUL1, PPP2R5C, SETD2, MSN, GLG1, PPIL2, RAD51B, CBFA2T3, AIG1, COP1, CDC45, PLCL1, RCC2, HIVEP1, VAPA, ATG7,
POTEF, MACF1, DGCR8, NMU, HSPA9, MARCHF3, TAPBP, RC3H2, CCT5, TCF12, TUBB, TIAM2, EIF3I, BRCA1, BRIP1, RPL30, BAZ2B, GNAS, RBM5, MRRF, ACTR3, MRPL13, AARS1, ESRRB, EEF1D,
E2F3, LATS1, MLLT10, PDIA6, P2RX1, EVL, ANKRD11, DYRK1A, ATAD2B, CCNY, STAT5B, SCAF8, ACACA, PRKCA, METTL8, DOCK8, ACTR2, PTPN7, ZBTB38, EXOC4, UBE4B, CDK12, SMIM44, LOC112694756, RAB3GAP2,
INPP5B, ASPM, GNPDA1, PPM1G, KRT8, EPRS1, ECPAS, ABO, NIPBL, IARS1, SRRM1, GDA, GABRG3, NCKAP1, NCAM2, PCSK6, ESCO1, SH2B3, PABPC1, STXBP5, DSG2, RPS8, REV3L, UTP20, HNRNPD,
FANCI, RFWD3, MAP3K20, VWDE, NFATC2IP, SNX14, PTPRA, CDKAL1, BCL2L13, NSD1, SAMD4A, SENP6, PCM1, GNB1, ASH2L, PIGL, ENPP3, UCK2, SON, SUPT3H, NR3C1, PPIP5K2, TLN1, TPR, JMJD1C,
PUS7, CUX1, ADAMTS3, SLCO2B1, SMARCA4, MYO3B, ZNF33A, MED13, KLHL22, MYB, PIK3CB, PSMA1, TOP2A, PPM1F, LUC7L, ABL1, PPP6R2, ARFGEF2, BTBD1, BCAT1, ARID1A, TIMM23, FYCO1, LDLR, ADGRV1,
TBL1X, SQLE, SAMSN1, VPS13D, IMMP2L, MARCHF6, ZNF644, TMEM87A, P4HB, CLIP1, PARN, SCMH1, MAP4, THOC1, FGF13, LRRC61, FOXK2, CLIC1, TFF1, ZNF609, PRC1, SCD, NAP1L4, SEC31A
